Organism: Homo sapiens
Source: Enrichr library LINCS L1000 Chem Pert
Set type: genes differentially expressed after treatment with a drug or compound
Resource: https://clue.io/

Up-regulated or higher (57):
AAGAB ADH5 ANKRD12 AP1S1 APOA1 ARHGAP19 ATG5 CAPRIN1 CASKIN2 CBLL1 CD81 CLCNKB CLN3 CLN5 CPD CTF1 DEPTOR DTNA EP300 ESR1 FERMT2 FLNA GINS3 HAVCR1 HUS1
IGHMBP2 IGKC IL12A ITGBL1 KANSL1L MAP2K3 NPDC1 NRP2 NRXN2 NSUN5 NSUN5P1 NUDT9 PATJ PCDH1 PLCE1 PLSCR2 PRAF2 PRX PTK2B RFX1 SCCPDH SIGLEC8 SLC29A1 SNX11 TBX10
TCTA TDRD3 TF TNFRSF21 WFDC8 WSB1 ZNF821

Down-regulated or lower (92):
- ADGRB3 (adhesion G protein-coupled receptor B3)
- CNOT8 (CCR4-NOT transcription complex subunit 8)
- BLOC1S1 (biogenesis of lysosomal organelles complex 1 subunit 1)
- DEGS1 (delta 4-desaturase, sphingolipid 1)
- PPIG (peptidylprolyl isomerase G)
- ZSCAN16 (zinc finger and SCAN domain containing 16)
- CEACAM5 (CEA cell adhesion molecule 5)
- HCG4 (HLA complex group 4)
- PIGB (phosphatidylinositol glycan anchor biosynthesis class B)
- EML3 (EMAP like 3)
- STAT5B (signal transducer and activator of transcription 5B)
- LSR (lipolysis stimulated lipoprotein receptor)
- CAV1 (caveolin 1)
- DNAL4 (dynein axonemal light chain 4)
- KHDC4 (KH domain containing 4, pre-mRNA splicing factor)
- ACRV1 (acrosomal vesicle protein 1)
- CPS1 (carbamoyl-phosphate synthase 1)
- CCPG1 (cell cycle progression 1)
- PIP4K2B (phosphatidylinositol-5-phosphate 4-kinase type 2 beta)
- ZYX (zyxin)
- HFE (homeostatic iron regulator)
- PRKACA (protein kinase cAMP-activated catalytic subunit alpha)
- MACF1 (microtubule actin crosslinking factor 1)
- DEPDC5 (DEP domain containing 5, GATOR1 subcomplex subunit)
- CD27 (CD27 molecule)
- COL6A1 (collagen type VI alpha 1 chain)
- HGFAC (HGF activator)
- ZSCAN12 (zinc finger and SCAN domain containing 12)
- COBLL1 (cordon-bleu WH2 repeat protein like 1)
- ST3GAL6 (ST3 beta-galactoside alpha-2,3-sialyltransferase 6)
- HNRNPL (heterogeneous nuclear ribonucleoprotein L)
- APBB2 (amyloid beta precursor protein binding family B member 2)
- DAPK3 (death associated protein kinase 3)
- EHBP1 (EH domain binding protein 1)
- BTC (betacellulin)
- CCDC81 (coiled-coil domain containing 81)
- ZNHIT2 (zinc finger HIT-type containing 2)
- CD59 (CD59 molecule (CD59 blood group))
- FAM162A (family with sequence similarity 162 member A)
- ZNF79 (zinc finger protein 79)
- ZNHIT6 (zinc finger HIT-type containing 6)
- CORO1A (coronin 1A)
- HAUS7 (HAUS augmin like complex subunit 7)
- APOO (apolipoprotein O)
- CRYGC (crystallin gamma C)
- NTRK2 (neurotrophic receptor tyrosine kinase 2)
- ZNHIT3 (zinc finger HIT-type containing 3)
- FBXL12 (F-box and leucine rich repeat protein 12)
- MAPKAPK5 (MAPK activated protein kinase 5)
- NR2F6 (nuclear receptor subfamily 2 group F member 6)
- RUVBL1 (RuvB like AAA ATPase 1)
- DENND4C (DENN domain containing 4C)
- TSPAN4 (tetraspanin 4)
- CD7 (CD7 molecule)
- ATG4B (autophagy related 4B cysteine peptidase)
- IGFBP1 (insulin like growth factor binding protein 1)
- APRT (adenine phosphoribosyltransferase)
- PNLIPRP2 (pancreatic lipase related protein 2 (gene/pseudogene))
- ITGB3 (integrin subunit beta 3)
- ANGPT2 (angiopoietin 2)
- QTMAN (queuosine-tRNA mannosyltransferase)
- CRYGB (crystallin gamma B)
- C6orf62 (chromosome 6 open reading frame 62)
- CRYGA (crystallin gamma A)
- RARB (retinoic acid receptor beta)
- DYNC2LI1 (dynein cytoplasmic 2 light intermediate chain 1)
- KEAP1 (kelch like ECH associated protein 1)
- DDX18 (DEAD-box helicase 18)
- CABP1 (calcium binding protein 1)
- RXYLT1 (ribitol xylosyltransferase 1)
- TIMM17B (translocase of inner mitochondrial membrane 17B)
- LINC01558 (long intergenic non-protein coding RNA 1558)
- BCLAF1 (BCL2 associated transcription factor 1)
- DLGAP1 (DLG associated protein 1)
- EED (embryonic ectoderm development)
- KIFBP (kinesin family binding protein)
- HMBS (hydroxymethylbilane synthase)
- CYP2A6 (cytochrome P450 family 2 subfamily A member 6)
- PMPCA (peptidase, mitochondrial processing subunit alpha)
- CYP1A1 (cytochrome P450 family 1 subfamily A member 1)
- C2CD2 (C2 calcium dependent domain containing 2)
- CSGALNACT2 (chondroitin sulfate N-acetylgalactosaminyltransferase 2)
- ADCY2 (adenylate cyclase 2)
- CEBPE (CCAAT enhancer binding protein epsilon)
- REX1BD (required for excision 1-B domain containing)
- HNRNPH2 (heterogeneous nuclear ribonucleoprotein H2)
- CD55 (CD55 molecule (Cromer blood group))
- EPS8 (EGFR pathway substrate 8, signaling adaptor)
- CPLANE1 (ciliogenesis and planar polarity effector complex subunit 1)
- ZNF783 (zinc finger protein 783)
- MYDGF (myeloid derived growth factor)
- FAM222B (family with sequence similarity 222 member B)

Gene list: CPC017 NPC 24H-piceatannol-10.0
